Organism: Homo sapiens
Source: Harmonizome dataset CM4AI KOLF21J CRISPRi Gene Perturbation Atlas
Set type: gene perturbation
Association: gene-gene perturbation associations by differential expression of gene A following perturbation of gene B
Measurement: gene expression by RNA-seq

Increased expression (236):
MS4A4E, CXorf65, DAPP1, MTTP, GFAP, OLIG2, TUBB8, MFAP5, SHCBP1L, KCNRG, OSR2, NRAP, MS4A4A, GPR52, SCN2B, TMEM176B, GFRA4, CELA3B, NDST4, ATXN7L2, ZNF467, LYNX1, REN, CYP4F12, MPP4,
ITIH2, HIC1, EPHB3, STAP1, NR2F2, GRM6, MEIG1, ICAM4, AIPL1, UBE2NL, BSX, MGARP, MS4A15, GPHB5, CX3CR1, COPZ2, PNOC, PRDM12, PTGS2, CACNG3, SPMIP10, MYPN, GC, RASD1, SPATA22,
TBX10, ZNF705B, FAM228A, GATA3, TAS1R2, ABCC11, STX11, SMIM32, FAM240A, NFILZ, SPATA46, STING1, H2BC1, SLC7A13, CLDN16, CXCL13, RGS22, CCR3, PRR4, TMIE, RHOXF2, IL12RB1, TMEM229A, RLBP1, PPP1R15B,
ARHGDIB, SLC22A10, SLC6A1, TUBA3E, VIT, IFNL3, PRR18, OR2L2, C1QTNF1, MIP, IDO2, THPO, FAM43A, NXPE1, FAM167A, IL17REL, KRT222, SERPINB5, CALHM3, CALHM1, SLC6A17, CLEC4C, CLEC4D, ERCC8, DQX1,
CEBPE, OPRK1, FNDC9, CCL25, AKR1B15, KRTAP5-11, RSAD2, SRRM1, CLIC5, HAMP, GABRR1, WNT7A, MUC17, SYNGR4, OTOP2, MEIS1, OTP, GPRC6A, GJB6, PPP1R27, GSDMC, VWF, PLA2G12B, GDPD4, CLEC18C,
SLC22A24, KLK11, TEX11, CTXN3, TH, RBM24, CFP, GSDMA, DNAJC22, OR10G3, SLX1A, CYP2C19, SP100, PLGLB2, CLCA4, OR4D10, AGR3, CD8B, KCTD11, POU3F2, KCNK15, EBF2, ENDOU, LPA, NGB,
CYBB, CHRM1, KRT40, POTEF, GPBAR1, TMEM45B, FAM168A, EXTL2, BZW1, ZFYVE28, OTUD5, SMARCA5, ADNP, GPM6B, ZNF224, ASIC2, TIA1, TPD52L2, ANKRD54, ZBTB20, VARS1, TNS4, ABCB9, KAT2B, RORC,
IGDCC3, COLEC11, NARS1, KCNMB2, GPR156, PANO1, JUNB, PROS1, ZNF460, NKAP, RBL2, HTR3E, SLCO5A1, PPIL3, ARHGEF3, PRR14, TGFBR1, PDGFRL, DPH1, C14orf132, RHBDD2, KMT5A, MAD1L1, VCAN, AP3M2,
SCART1, SLC23A1, B3GNT2, SALL3, ACADSB, SNX24, SLC15A3, FYN, DDX42, CCDC61, HTR7, CD4, PPP2CA, DACH2, ICE2, NCEH1, CES3, H1-3, MACROD2, WAC, VPS4A, HTR1F, HSPBAP1, ACP6, IFIH1,
NAV3, CEP15, AARD, CHMP6, ZNF543, URI1, FGF12, NBPF11, FRA10AC1, PIMREG, GPR37

Decreased expression (142):
- PCDHA12 (protocadherin alpha 12)
- FBP2 (fructose-bisphosphatase 2)
- TTC39A (tetratricopeptide repeat domain 39A)
- HSD17B3 (hydroxysteroid 17-beta dehydrogenase 3)
- RBM34 (RNA binding motif protein 34)
- GLYCTK (glycerate kinase)
- ADAMTS9 (ADAM metallopeptidase with thrombospondin type 1 motif 9)
- CBR3 (carbonyl reductase 3)
- GLB1L2 (galactosidase beta 1 like 2)
- FMO4 (flavin containing dimethylaniline monoxygenase 4)
- AFG2A (AAA ATPase AFG2A)
- CDC27 (cell division cycle 27)
- WNK4 (WNK lysine deficient protein kinase 4)
- ACSL6 (acyl-CoA synthetase long chain family member 6)
- ARSI (arylsulfatase family member I)
- MYL3 (myosin light chain 3)
- DNAJC5G (DnaJ heat shock protein family (Hsp40) member C5 gamma)
- ATP1A4 (ATPase Na+/K+ transporting subunit alpha 4)
- MIXL1 (Mix paired-like homeobox)
- SFTPD (surfactant protein D)
- MX2 (MX dynamin like GTPase 2)
- OC90 (otoconin 90)
- UAP1L1 (UDP-N-acetylglucosamine pyrophosphorylase 1 like 1)
- SPAG6 (sperm associated antigen 6)
- TMEM88 (transmembrane protein 88)
- CYSRT1 (cysteine rich tail 1)
- SLC9C2 (solute carrier family 9 member C2 (putative))
- CCNB3 (cyclin B3)
- CCN3 (cellular communication network factor 3)
- SPATS1 (spermatogenesis associated serine rich 1)
- FMO3 (flavin containing dimethylaniline monoxygenase 3)
- GCSAM (germinal center associated signaling and motility)
- C4orf50 (chromosome 4 open reading frame 50)
- PGA5 (pepsinogen A5)
- NPFF (neuropeptide FF-amide peptide precursor)
- PRRT1 (proline rich transmembrane protein 1)
- MIA (MIA SH3 domain containing)
- SAXO5 (stabilizer of axonemal microtubules 5)
- SPDYE6 (speedy/RINGO cell cycle regulator family member E6)
- ANGPT4 (angiopoietin 4)
- MSX1 (msh homeobox 1)
- LOC124902436 (talanin)
- PARP15 (poly(ADP-ribose) polymerase family member 15)
- SPHKAP (SPHK1 interactor, AKAP domain containing)
- PKLR (pyruvate kinase L/R)
- MAPK15 (mitogen-activated protein kinase 15)
- KCNA3 (potassium voltage-gated channel subfamily A member 3)
- SLC24A5 (solute carrier family 24 member 5)
- CD52 (CD52 molecule)
- CER1 (cerberus 1, DAN family BMP antagonist)
- UPK1A (uroplakin 1A)
- KLHL15 (kelch like family member 15)
- HSD11B1 (hydroxysteroid 11-beta dehydrogenase 1)
- C2CD4D (C2 calcium dependent domain containing 4D)
- VASN (vasorin)
- CTNNA2 (catenin alpha 2)
- SLC45A1 (solute carrier family 45 member 1)
- SCFD2 (sec1 family domain containing 2)
- OAS3 (2'-5'-oligoadenylate synthetase 3)
- SPDYE3 (speedy/RINGO cell cycle regulator family member E3)
- RPAP1 (RNA polymerase II associated protein 1)
- SLC25A5 (solute carrier family 25 member 5)
- VPS37D (VPS37D subunit of ESCRT-I)
- DYNC2I1 (dynein 2 intermediate chain 1)
- CCDC157 (coiled-coil domain containing 157)
- LRRC9 (leucine rich repeat containing 9)
- HLA-E (major histocompatibility complex, class I, E)
- PIM3 (Pim-3 proto-oncogene, serine/threonine kinase)
- C19orf53 (chromosome 19 open reading frame 53)
- ZNF311 (zinc finger protein 311)
- LINC02560 (long independently transcribed non-coding RNA 2560)
- SMKR1 (small lysine rich protein 1)
- RTP1 (receptor transporter protein 1)
- VLDLR (very low density lipoprotein receptor)
- PLEKHG5 (pleckstrin homology and RhoGEF domain containing G5)
- LIMK2 (LIM domain kinase 2)
- KIAA1549 (KIAA1549)
- DAGLB (diacylglycerol lipase beta)
- DTD1 (D-aminoacyl-tRNA deacylase 1)
- CFAP20 (cilia and flagella associated protein 20)
- INTS3 (integrator complex subunit 3)
- ZNF217 (zinc finger protein 217)
- GALNT10 (polypeptide N-acetylgalactosaminyltransferase 10)
- PARP8 (poly(ADP-ribose) polymerase family member 8)
- SYCE1L (synaptonemal complex central element protein 1 like)
- NUDT1 (nudix hydrolase 1)
- PPP6C (protein phosphatase 6 catalytic subunit)
- PDHB (pyruvate dehydrogenase E1 subunit beta)
- EPOR (erythropoietin receptor)
- CERS1 (ceramide synthase 1)
- RSRP1 (arginine and serine rich protein 1)
- PLXNA1 (plexin A1)
- SLC35D2 (solute carrier family 35 member D2)
- ZNF433 (zinc finger protein 433)
- GAS1 (growth arrest specific 1)
- IL32 (interleukin 32)
- BLOC1S3 (biogenesis of lysosomal organelles complex 1 subunit 3)
- CACNA1H (calcium voltage-gated channel subunit alpha1 H)
- QTRT2 (queuine tRNA-ribosyltransferase accessory subunit 2)
- VSTM2B (V-set and transmembrane domain containing 2B)
- FBXO15 (F-box protein 15)
- LMOD1 (leiomodin 1)
- EEPD1 (endonuclease/exonuclease/phosphatase family domain containing 1)
- CENPX (centromere protein X)
- PRSS12 (serine protease 12)
- TIMMDC1 (translocase of inner mitochondrial membrane domain containing 1)
- RPL12 (ribosomal protein L12)
- SRSF5 (serine and arginine rich splicing factor 5)
- XPO4 (exportin 4)
- RCE1 (Ras converting CAAX endopeptidase 1)
- MRPL52 (mitochondrial ribosomal protein L52)
- CHN2 (chimerin 2)
- FBXO3 (F-box protein 3)
- TGIF1 (TGFB induced factor homeobox 1)
- SLC2A10 (solute carrier family 2 member 10)
- ASH2L (ASH2 like, histone lysine methyltransferase complex subunit)
- BAD (BCL2 associated agonist of cell death)
- HLA-DRB1 (major histocompatibility complex, class II, DR beta 1)
- ZNF697 (zinc finger protein 697)
- RPL3 (ribosomal protein L3)
- INSR (insulin receptor)
- ZNF3 (zinc finger protein 3)
- UXS1 (UDP-glucuronate decarboxylase 1)
- ZNF684 (zinc finger protein 684)
- CCZ1 (CCZ1 vacuolar protein trafficking and biogenesis associated)
- RNF212B (ring finger protein 212B)
- SLC9A8 (solute carrier family 9 member A8)
- BLCAP (BLCAP apoptosis inducing factor)
- P4HA3 (prolyl 4-hydroxylase subunit alpha 3)
- FGF8 (fibroblast growth factor 8)
- CDK1 (cyclin dependent kinase 1)
- STX10 (syntaxin 10)
- VBP1 (VHL binding protein 1)
- ZNF763 (zinc finger protein 763)
- SMC4 (structural maintenance of chromosomes 4)
- SFT2D3 (SFT2 domain containing 3)
- USP36 (ubiquitin specific peptidase 36)
- SP110 (SP110 nuclear body protein)
- KLHDC4 (kelch domain containing 4)
- CISD2 (CDGSH iron sulfur domain 2)
- RCAN1 (regulator of calcineurin 1)
- CA4 (carbonic anhydrase 4)

Set: GSS
glutathione synthetase. Glutathione is important for a variety of biological functions, including protection of cells from oxidative damage by free radicals, detoxification of xenobiotics, and membrane transport. The protein encoded by this gene functions as a homodimer to catalyze the second step of glutathione biosynthesis, which is the ATP-dependent conversion of gamma-L-glutamyl-L-cysteine to glutathione. Defects in this gene are a cause of glutathione synthetase deficiency. [provided by RefSeq, Jul 2008] (NCBI Entrez Gene Database, 2937)
